Gene set: ROS1 knockdown 96h MCF7
Species: Homo sapiens
Database: Enrichr library L1000 Kinase and GPCR Perturbations
Set type: genes differentially expressed after knockdown, knockout, mutation or overexpression of the named gene
Resource: https://clue.io/

Up-regulated or higher (300):
ABCB9, ABCD4, ACTL7A, ACVR2A, ADAM30, ADAM7, ADARB1, ADGRE3, ADRA1A, AGFG2, AGTR2, AKAP3, ANKMY1, AP4E1, ARHGEF2, ARPIN, ASH1L, ASIC3, ATP1B4, ATP2B3, ATXN3L, AVPR1A, BEST1, BLTP1, BMS1,
BTRC, C13ORF41, C1orf35, C3orf36, CABP2, CACNA1G, CACNG5, CAPN10, CARD14, CARF, CCDC33, CDADC1, CDH15, CDH20, CDK20, CDKL1, CDKN2D, CEP162, CEP164, CHRNA4, CLDN14, CNNM2, CRHR1, CRISP1, CRYBA2,
CRYBB3, CT62, DCAF1, DDX4, DKKL1, DLG4, DMPK, DOCK5, DOHH, DVL2, EDDM3A, EEF1G, EML2, EMX1, ESS2, ETV2, EXOSC1, FAM53C, FBXO4, FBXW10B, FFAR3, FLJ13224, FLJ20712, FOXB1, FSCN2,
FSTL4, FTH1, FXR2, GAB1, GALNT8, GBX1, GCC1, GCDH, GIPR, GLRA1, GNAT1, GOLGA8G, GPR107, GPR135, GPR31, GPX5, GSC2, GSG1, GUCA1B, GUCY2F, HAPLN2, HCN4, HGC6.3, HLA-DRB4, HMGXB3,
HMHB1, HMX1, HNRNPA3P1, HOXD12, HPSE2, HRH4, IFNW1, IFT140, IGH, IL12B, INHA, INPP4A, INSL5, INSL6, IRGQ, IZUMO4, JAK3, KCNJ9, KCNV2, KCTD17, KDM4A, KIAA0319, KIR2DL4, KISS1, KLHL35,
KPNA5, KRT8, KRT84, KRTAP4-7, KSR1, L3MBTL1, LCOR, LOC100129648, LOC100131532, LOC100131825, LOC100134713, LOC220077, LOC440792, LOC646934, MAGEC2, MAGEC3, MAML1, MAP1A, MAP2K7, MAP3K7, MAPK8IP1, MAU2, MC3R, MCF2, MFAP3L,
MGAT3, MGAT5, MIP, MIR622, MLLT10, MMP15, MOS, MPIG6B, MSH4, MTMR10, MYL10, NCR1, NDUFAF5, NECTIN1, NEUROD4, NFIX, NIPAL3, NOL10, NPHP4, NPY4R, NR2C2, NR5A1, NSFL1C, OCRL, OPN1SW,
OR10H2, OR2F2, OR2J2, OR3A3, OR7A10, OR7E19P, P2RX2, PAX3, PAX4, PBRM1, PCDHA2, PCDHGA11, PCDHGA9, PDE6A, PDIA2, PDX1, PDZD7, PGK2, PHF24, PIGQ, PLSCR2, PMFBP1, PNLIPRP2, POLR1D, POLR2A,
POU3F4, PPARA, PPIL6, PRDM5, PRDM9, PRKACG, PRMT2IP, PRO2964, PRRG3, PSORS1C1, PURG, PVR, PVT1, PWP2, PYY, RAD21L1, RAX, RBM19, RBMXL2, RBMY2FP, RCVRN, RECQL5, RNASEL, RPGRIP1, RPL18,
RPL3, RPL7, RPS15A, S1PR2, SAA3P, SAFB, SCAND2P, SCN2B, SCRT1, SEC61A2, SEMA3D, SEMA7A, SH2B1, SH3PXD2A, SHCBP1L, SIGLEC8, SLC12A3, SLC2A8, SLC66A3, SMG6, SMG7-AS1, SNTG2, SP3P, SPACA1, SPAM1,
SPANXC, SPATA31C2, SPHK2, SPIN2A, SRC, SRPK2, SSTR3, SSX3, ST3GAL4, STUB1, SULT1A2, TACR1, TAS2R4, TBC1D29P, TEAD3, TEX13A, TEX28, TLL2, TMPRSS5, TNP2, TOP3A, TRAF3, TRAPPC14, TRDMT1, TRPC5,
TRPV5, TSKS, TUBB7P, TULP1, TUSC2, UBC, UBE2I, UBOX5, UCP1, URB1, USP27X, USP29, UTY, ZBTB22, ZFY, ZIC4, ZNF134, ZNF137P, ZNF174, ZNF263, ZNF324, ZNF460, ZNF549, ZP2, ZPR1P1

Down-regulated or lower (300):
SOX30, MYCN, KIF25, FASTKD2, DNAJC9, MADCAM1, MECOM, AKIRIN2-AS1, MAPK13, PATZ1, KRT9, SERPINB13, CEP41, CFAP70, RPL29, PRDM10, ARL3, VENTXP1, PARVB, RPL17, PCMT1, LRIT1, SREBF2, ADCY10, TARBP2,
PNPLA4, ALG5, PPP3CB, NHLH2, NCR3, PTBP3, UQCC1, KIF16B, HTR4, LOC100128640, SLC17A1, IFNA17, TRMO, PHC3, MXD3, ASIC2, ATXN3, BPHL, RIC8B, SLC7A1, NPPB, ZNF362, SPRYD7, PHAF1, MLNR,
SYNPO, UBE2D4, RNF185, RARS2, SAMM50, ZSCAN26, NUDT7, RPL13A, RPL24, ZNF3, RPS2P45, OR52A1, RITA1, USH2A, DR1, TAS2R7, ESRRA, NIF3L1, NDST2, GABRG3, ITFG2, ZSCAN5A, LARGE1, ARSF, BLTP3B,
RUNDC3A, ACTG1, DSTNP2, ZNF355P, SLC38A12, MAGOH2P, EHHADH, SLC35F6, ELAC1, SLC28A3, CIITA, TRADD, CLPP, OR1E1, CUBN, CHMP4A, TMUB2, ZNF41, SNX29, PKM, RNF39, MRE11, ALOXE3, PSG1, SLC14A2,
GTF3A, BBS10, GJA9, SCIN, LOC729799, NAA35, MYT1, DYM, IL2, ENDOU, SDHB, MAPKAPK5-AS1, TBC1D22A, ST8SIA2, NKAIN1, TPT1P8, ISCA1, RB1, PRORP, GAD2, ELP6, MYO7B, EEF1B2, WNT16, GPLD1,
SLC5A12, VPS9D1, CARD10, MIA2, BUB1, LOC1720, DMC1, PPIF, FAM224A, L2HGDH, DUSP11, NKX6-1, H3-4, RPS16, MMP24, ADAMTS20, RIF1, EHMT1, PSIP1, MFNG, KIAA0408, CCDC30, ORC5, RIPPLY3, CLTA,
VPS45, MAGI1, ZBTB7C, SH2D3A, TRPC3, DCLK2, FAM120A, RPS3A, TUBA1A, POLR3F, OR2B6, NDUFS3, LOC145678, MIPEP, SLC25A16, IFNA4, SRRD, OR2C1, GDNF, DUS4L, PDPR, CDK13, TMEM106B, FAM186A, TM9SF1,
GTF3C3, SMAD4, HAT1, GPR75, PCDHA9, TCN2, BCL2L10, HOXA3, BFSP1, OR12D2, LENEP, KLK15, TAL1, LRRN2, MBNL1, ARPP19, BTNL2, CCDC144A, SPDEF, ZNF16, VAMP5, USP49, IARS2, S1PR1, COX5B,
GRK2, DTNB, CNTN6, CABP5, RGSL1, NCBP1, SLC5A4, PLAC4, THOC5, BTBD7, SLC2A11, CMKLR2, SEMA6D, MMP20, VEZT, AP1B1, ATP8B3, ZNF257, TUB, KCNK7, ITGB1BP1, AOC4P, UTS2, IL3, NDUFB8,
NOCT, ZNF208, COX4I1, MRPS16, SLC67A2, GAL3ST1, GSN-AS1, FGF3, SPINT3, ONECUT1, CPLANE1, RBMS2, LOC100505960, RPS21, AP4S1, RGS10, P2RY1, KLF8, IL17A, POLD2, H2AC4, LEMD3, CCKAR, CHAT, EXOSC8,
DOK2, FGFR1, COX6B1, PRO2012, CDKL2, ASS1, LOC647070, STX17, LZTS3, GHRH, ADGRV1, PROP1, ADAMTSL4, OR7C2, POLR2I, ZMYM2, FRMD8, NPR2, KLK13, IFNA2, TPI1, EPM2A, MTCL2, PAWR, PCDH11Y,
NOD2, AFG2B, MGC13053, FOCAD, HOXB8, IL4, ATR, LRRC37BP1, WNT6, TRNAU1AP, RFX3, IL5RA, NOL4, EXOC3, RPL34, TGM5, SIRPB1, ATP6V0A2, ASNSD1, INVS, TTC39A, MASP1, CSNK1G1, ZNF484, SLC33A1
